Organism: Rattus norvegicus
Source: Enrichr library DrugMatrix
Set type: genes differentially expressed in rat or human cells and tissues after a compound
Resource: https://ntp.niehs.nih.gov/drugmatrix/

Up-regulated or higher (319):
C13h1orf115, Isca2, Psme2, Ndufa10l1, Lcat, Tmem14c, Pemt, Sar1b, Haao, Dcxr, Comtd1, Cyp7a1, Cmbl, Ran, Kdm5b, Mbl1, Sert1, Chordc1, Orm1, Tln2, Ephx1, Cr1l, Lrp11, Rpl18, Atp5mc1,
Gc, Bcas2, Rab29, Uqcrh, Fahd2a, Csad, Selenof, St3gal6, Xpo1, Acyp1, Serp1, Rpl6, Tacr1, Stac3, Sod2, Taldo1, Psmb4, Dnaja2, Mrps16, Nae1, Esd, Rdh10, Upb1, Rpl39, Mrps5,
Diaph1, Cycs, Alb, Rbm8a, Ccdc126, Tmub1, Fam162a, Gdi2, Fabp7, Bsg, Lamp1, Pigr, Fgb, Ghdc, Tat, Cxcl9, Stau1, Vps29, Tsc22d1, Acaa2, Hypk, Mvk, Cyp2a2, Enpp2, Adh4,
Cyb5a, Hsd3b7, Prkd3, Suclg1, Armcx3, Fmo1, Akr1d1, Fcna, Gstt3, LOC690257, Pgrmc1, Acsl3, Hadhb, Mcee, Pacc1, Gars1, Mrpl16, Rpsa, Cyp3a18, Sult1e1, Chmp5, Ppa1, Cyp3a23-3a1, Abcb11, Wfdc2,
Mgst1, Slc22a1, Ugt2b15, Rraga, Ywhah, Ddc, Vrk3, Mif, Timm13, Txn1, Cth, Cdo1, Insig2, Psma6, Rps20, Ces1e, Ccl6, Apoa1, Higd2a, Hoga1, Pnp, Nipsnap1, Cd302, C4bpa, Tmem150a,
Pck1, Slc25a33, Pfdn1, Mrps11, Cox7b, A2m, Cyp51, Acadvl, Adss2, Stbd1, Cpq, Akr7a3, Ubl4a, Crym, Aldh3a2, Eif2s1, Cops9, Pah, Tuba1b, Pmvk, Adora1, Ninj1, Nedd8, Selenop, Vps51,
Ldha, Ugp2, Msmo1, Tmem205, Nr1h3, G0s2, Cp, C17h6orf62-ps1, RT1-Da, C5l1, Msrb1, Rdh16, Timm8a1, Churc1, Tor1a, Cpt1a, Sult1a1, Acaa1b, Babam2, Atp5f1c, Glyatl2, Acat1, Myd88, Rbis, Auh,
Rida, Psmb7, Lamtor2, Psmb3, Lgals8, Nptxr, Ubqln1, Hspe1, Trir, Lcn2, Hsd17b10, Fbxo9, Atp5f1a, Txnip, Fabp1, Itih3, Hspb8, Cstb, Mrpl32, Cd14, Gk, Pbld1, Hadh, Bola1, Rnase4,
Mrpl41, LOC302085, Baat, Smim14, Pyroxd2, Ndufb5, Idi1, Acadm, Pdia5, Ebpl, Prdx1, Hspa8, Prph, Psma2, Tbca, Gstm1, Gsta3, Mrps25, Proc, Serpina3n, Gclm, Ccs, Rpl23, Hprt1, Akr1c3, Cisd1,
Depp1, Tmt1a, Timm21, Timm23, Atp6v0b, Eef1b2, Tmem256, Park7, Aox1, Scp2, Atp5mc3, Gsta2, Lamtor4, Rps10, Mpc1, Snw1, Aifm1, RGD1309362, LOC120101643, Cyp2c11, Ldhd, Fkbp11, Amfr, Itih4, Bkgd,
Tsku, Dnajc12, Gnmt, Slc25a20, Timm10, Aldh6a1, Dnmt1, Plau, Ldhal1, Pxmp2, Vmp1, Cyp2c22, Tm9sf1, Ivd, Vdac2, Asgr2, Psma4, Adhfe1, Eif2s2, Aadac, Ces1c, Sdhb, Tmem176a, Dus1l, Psmc1,
Spp2, HSD3B, Map2k5, Psmd4, Sdf2l1, Rps8, Fbxw5, Usp14, Pold4, Hsd17b12, Rps11, Pfkfb1, Cdh17, Bex3, Hacl1, Grpel1, Ndufs2, Isyna1, Yipf1, Stmp1, Icam1, Tfrc, Cyp1a2, Mrps33, Akr1a1,
Hikeshi, Lypla1, Khk, Farsb, Pmpca, Decr1, Pabir1, Ttn, Tyrobp, Cela1, Shmt2, Ndufa5, Asic3, Fasn, Ndufaf8, Nrep, Katnbl1, Ugdh

Down-regulated or lower (281):
Cideb, Cdip1, Apoc1, C1qc, Mdh2, RGD1565889, Atp2b1, Rpl10a, Lrrc42, Nlgn2, Rpl29, Il33, Sult2a1, Apoe, Pcsk7, Swi5, Arhgef3, Znrf1, Pklr, Sec11a, Gda, Enpep, Tmed9, G6pc1, Snrnp25,
Slc25a25, Adam10, Klf6, Stard10, Alcam, Mrpl30, Jpt2, Ddhd1, Ndufb10, Fads1, Hdac1, Glul, Ltap1, RGD1561181, Mpnd, Canx, Plk2, Shfl, Nit2, Fah, Med1, Atg101, Apoa5, Sgta, Mtarc2,
Nr0b2, Dgat2, Pecr, Icam2, Cops4, Plaat3, Cdc50a, Rtcb, Zeb1, Eef2, Napa, Tdrd7, Urah, Fmo5, Gnpnat1, Jun, Rnaset2, Rpl10, Thnsl2, Coq7, Gstp1, Acox2, Inhbe, Copz1, Cd36,
Cyp4f6, P4hb, Prodh2, Rnf103, Sft2d2, Sypl1, Mrps7, Cavin3, Bri3, Azgp1, Nsdhl, Acads, Pgrmc2, Psmg1, Eci3, Selenbp1, Nudt4, Zfp513, Urod, As3mt, Unc5a, Acsl1, Cox5a, Atp5pb, Cd74,
Slc40a1, Arf5, Cxcl12, Igfbp2, Akr1c14, Mtarc1, Ccdc80, C2, Rbm48, Apcs, Polg2, Gdf15, Lhpp, Vegfa, Immt, Tmed7, Fetub, Unc93b1, Nme3, Inpp5b, Nipsnap3a, Adora3, Secisbp2l, Ndufs7, Glod5,
Dnpep, Slc27a2, Pts, S100a16, Dpys, Hsd17b2, Rps6, Phb2, Helz2, Serpind1, Ier2, Rpl12, Tnfrsf9, Npc2, Fcgrt, Hmga2, Sat2, Avpr1a, Hnrnpm, Ebp, Hacd2, Serpina3m, Angel2, Pttg1ip, Btbd2,
Vkorc1, Cxxc5, Pgam1, Akap4, Bag3, Hrg, Acly, Otc, Gbe1, Hal, Reep6, Cnot8, Pitpnb, CES5, Srrm2, Rps19, Ca3, Maob, Fth1, Abi1, Serping1, Pon1, Arg1, Fbxo7, Serpina11,
Rdh7, Ppp1r3c, Lman1, Nsmaf, Slc39a8, Papss2, Mst1, Ethe1, Rps3a, Gatad1, Pdia3, Arhgef7, Adh1c, Bacc1, Agrn, Serpina3c, Gjb1, Trim28, Nfib, Serpina10, Cyp2e1, SULT1C1, Atp5po, Ndufb11, Msl2,
Hao2, C9, Stt3b, Ntmt1, Cfi, Plbd2, Rps17, Abcc6, Adipor2, Cfl1, Sc5d, Sptbn1, Hsd17b6, Popdc2, Samm50, Shank3, Rack1, Mmp2, Prdx2, Sumo3, Jkamp, Crat, Retsat, Sparc, Ang,
Btg2, Rpl32, Fos, Tpt1, Alad, Osgin1, Srsf11, Vtn, Slc25a45, Aspg, Wbp2, Prlr, Rarres2, Crb3, Zfp36, Abcb6, Col4a1, Tmed10, Nedd4, Ibsp, Cyp2f4, Comt, Tent2, Rnf130, Abcc2,
Apoa2, Cpb2, Psmd2, Tpcn1, Pgap2, Dmgdh, Zbtb7a, C1qb, LOC685548, Smpd1, Dpp4, Plpp3, Fbp1, Slc25a3, Ahcy, Rps15, Cd63, Atp5mc2, Zfp36l1, Slc22a18, Acy1, Ei24, F5, Calm2, Wbp1l,
Plin3, Srd5a1, Klkb1, Myh9, C4bpb, Nit1

Set: Bithionol-333 mg/kg in Corn Oil-Rat-Liver-3d
